Gene set: LJI308_NCI-H596
Species: Homo sapiens
Database: Harmonizome dataset Tahoe Therapeutics Tahoe 100M Perturbation Atlas
Description: LJI308 perturbation in NCI-H596 cell line (Tahoe Therapeutics)
Set type: drug perturbation
Association: gene-drug perturbation associations by differential expression of gene following drug perturbation
Measurement: gene expression by RNA-seq

Increased expression (96):
- PTMA (prothymosin alpha)
- VIM (vimentin)
- AKAP12 (A-kinase anchoring protein 12)
- GAPDH (glyceraldehyde-3-phosphate dehydrogenase)
- FTL (ferritin light chain)
- RPS16 (ribosomal protein S16)
- ENO1 (enolase 1)
- RPS6 (ribosomal protein S6)
- TPT1 (tumor protein, translationally-controlled 1)
- RPL12 (ribosomal protein L12)
- HSP90B1 (heat shock protein 90 beta family member 1)
- RPS19 (ribosomal protein S19)
- RPL4 (ribosomal protein L4)
- ERO1A (endoplasmic reticulum oxidoreductase 1 alpha)
- B2M (beta-2-microglobulin)
- TMSB10 (thymosin beta 10)
- PKM (pyruvate kinase M1/2)
- RPL35A (ribosomal protein L35a)
- RPS8 (ribosomal protein S8)
- GNPDA1 (glucosamine-6-phosphate deaminase 1)
- HSP90AB1 (heat shock protein 90 alpha family class B member 1)
- RPS12 (ribosomal protein S12)
- FN1 (fibronectin 1)
- PGK1 (phosphoglycerate kinase 1)
- EIF1 (eukaryotic translation initiation factor 1)
- ANXA2 (annexin A2)
- ACTG1 (actin gamma 1)
- HSP90AA1 (heat shock protein 90 alpha family class A member 1)
- RPLP2 (ribosomal protein lateral stalk subunit P2)
- RPS3 (ribosomal protein S3)
- ERC2 (ELKS/RAB6-interacting/CAST family member 2)
- LDHA (lactate dehydrogenase A)
- MT2A (metallothionein 2A)
- RPLP1 (ribosomal protein lateral stalk subunit P1)
- AHNAK (AHNAK nucleoprotein)
- ATP1B1 (ATPase Na+/K+ transporting subunit beta 1)
- EIF4G2 (eukaryotic translation initiation factor 4 gamma 2)
- LPP (LIM domain containing preferred translocation partner in lipoma)
- GOLGA4 (golgin A4)
- DDIT4 (DNA damage inducible transcript 4)
- HSPD1 (heat shock protein family D (Hsp60) member 1)
- KPNB1 (karyopherin subunit beta 1)
- PABPC1 (poly(A) binding protein cytoplasmic 1)
- JMJD1C (jumonji domain containing 1C)
- UBE2H (ubiquitin conjugating enzyme E2 H)
- FNDC3A (fibronectin type III domain containing 3A)
- HSPA5 (heat shock protein family A (Hsp70) member 5)
- SRRM2 (serine/arginine repetitive matrix 2)
- RPS14 (ribosomal protein S14)
- ITCH (itchy E3 ubiquitin protein ligase)
- LMO7 (LIM domain 7)
- DSCAM (DS cell adhesion molecule)
- ZC3HAV1 (zinc finger CCCH-type containing, antiviral 1)
- TRIO (trio Rho guanine nucleotide exchange factor)
- NPM1 (nucleophosmin 1)
- CD55 (CD55 molecule (Cromer blood group))
- HNRNPA2B1 (heterogeneous nuclear ribonucleoprotein A2/B1)
- SBF2 (SET binding factor 2)
- RPL36 (ribosomal protein L36)
- P4HB (prolyl 4-hydroxylase subunit beta)
- ITPRID2 (ITPR interacting domain containing 2)
- RBMS3 (RNA binding motif single stranded interacting protein 3)
- PCBP2 (poly(rC) binding protein 2)
- TPM4 (tropomyosin 4)
- DOCK4 (dedicator of cytokinesis 4)
- DST (dystonin)
- NUCKS1 (nuclear casein kinase and cyclin dependent kinase substrate 1)
- RPL37A (ribosomal protein L37a)
- HERC4 (HECT and RLD domain containing E3 ubiquitin protein ligase 4)
- IQGAP1 (IQ motif containing GTPase activating protein 1)
- LOC112694756 (uncharaterized LOC112694756)
- MYL12B (myosin light chain 12B)
- PTGES3 (prostaglandin E synthase 3)
- MYO1E (myosin IE)
- AEBP2 (AE binding protein 2)
- SPAG9 (sperm associated antigen 9)
- CCNI (cyclin I)
- ZFAND3 (zinc finger AN1-type containing 3)
- SEPTIN9 (septin 9)
- ZNF292 (zinc finger protein 292)
- EPCAM (epithelial cell adhesion molecule)
- ALCAM (activated leukocyte cell adhesion molecule)
- KDM4C (lysine demethylase 4C)
- PLCB1 (phospholipase C beta 1)
- PICALM (phosphatidylinositol binding clathrin assembly protein)
- SMURF1 (SMAD specific E3 ubiquitin protein ligase 1)
- CALU (calumenin)
- HSPA8 (heat shock protein family A (Hsp70) member 8)
- EIF2AK2 (eukaryotic translation initiation factor 2 alpha kinase 2)
- MYOF (myoferlin)
- EEF2 (eukaryotic translation elongation factor 2)
- EXT1 (exostosin glycosyltransferase 1)
- ITGB1 (integrin subunit beta 1)
- KLF5 (KLF transcription factor 5)
- HDAC9 (histone deacetylase 9)
- VCL (vinculin)

Decreased expression (100):
- IGF2 (insulin like growth factor 2)
- NKD1 (NKD inhibitor of Wnt signaling pathway 1)
- SEMA3A (semaphorin 3A)
- ROBO2 (roundabout guidance receptor 2)
- RABGAP1L (RAB GTPase activating protein 1 like)
- MAML2 (mastermind like transcriptional coactivator 2)
- NAV2 (neuron navigator 2)
- SYT1 (synaptotagmin 1)
- CMIP (c-Maf inducing protein)
- CDC42BPA (CDC42 binding protein kinase alpha)
- ZBTB20 (zinc finger and BTB domain containing 20)
- HNRNPC (heterogeneous nuclear ribonucleoprotein C)
- ARIH1 (ariadne RBR E3 ubiquitin protein ligase 1)
- TENM3 (teneurin transmembrane protein 3)
- GMDS (GDP-mannose 4,6-dehydratase)
- AKAP9 (A-kinase anchoring protein 9)
- TBC1D22A (TBC1 domain family member 22A)
- PTPRM (protein tyrosine phosphatase receptor type M)
- SPTBN1 (spectrin beta, non-erythrocytic 1)
- CARD16 (caspase recruitment domain family member 16)
- EGR1 (early growth response 1)
- PIK3C2A (phosphatidylinositol-4-phosphate 3-kinase catalytic subunit type 2 alpha)
- MBD5 (methyl-CpG binding domain protein 5)
- SND1 (staphylococcal nuclease and tudor domain containing 1)
- SLC38A2 (solute carrier family 38 member 2)
- NFAT5 (nuclear factor of activated T cells 5)
- EFNA5 (ephrin A5)
- DCBLD2 (discoidin, CUB and LCCL domain containing 2)
- HELZ (helicase with zinc finger)
- PHLDB2 (pleckstrin homology like domain family B member 2)
- INTS6 (integrator complex subunit 6)
- KMT2C (lysine methyltransferase 2C)
- LRBA (LPS responsive beige-like anchor protein)
- NCOR1 (nuclear receptor corepressor 1)
- EIF4G3 (eukaryotic translation initiation factor 4 gamma 3)
- DLG1 (discs large MAGUK scaffold protein 1)
- THSD4 (thrombospondin type 1 domain containing 4)
- ERRFI1 (ERBB receptor feedback inhibitor 1)
- PHLDA1 (pleckstrin homology like domain family A member 1)
- IGFBP3 (insulin like growth factor binding protein 3)
- FNIP1 (folliculin interacting protein 1)
- RBM25 (RNA binding motif protein 25)
- PSD3 (pleckstrin and Sec7 domain containing 3)
- PARD3 (par-3 family cell polarity regulator)
- SMYD3 (SET and MYND domain containing 3)
- VMP1 (vacuole membrane protein 1)
- GBE1 (1,4-alpha-glucan branching enzyme 1)
- RTN4 (reticulon 4)
- PTK2 (protein tyrosine kinase 2)
- RERE (arginine-glutamic acid dipeptide repeats)
- PRKCA (protein kinase C alpha)
- ATXN2 (ataxin 2)
- TBC1D8 (TBC1 domain family member 8)
- ANKHD1 (ankyrin repeat and KH domain containing 1)
- EML4 (EMAP like 4)
- FHIT (fragile histidine triad diadenosine triphosphatase)
- KTN1 (kinectin 1)
- MYCBP2 (MYC binding protein 2)
- RBPJ (recombination signal binding protein for immunoglobulin kappa J region)
- MMAB (metabolism of cobalamin associated B)
- FTH1 (ferritin heavy chain 1)
- TRIP12 (thyroid hormone receptor interactor 12)
- AGAP1 (ArfGAP with GTPase domain, ankyrin repeat and PH domain 1)
- NF1 (neurofibromin 1)
- HDLBP (high density lipoprotein binding protein)
- ARID4B (AT-rich interaction domain 4B)
- DGKH (diacylglycerol kinase eta)
- IMMP2L (inner mitochondrial membrane peptidase subunit 2)
- CAPZB (capping actin protein of muscle Z-line subunit beta)
- ZNF638 (zinc finger protein 638)
- PTBP2 (polypyrimidine tract binding protein 2)
- PDE10A (phosphodiesterase 10A)
- TJP1 (tight junction protein 1)
- TBL1XR1 (TBL1X/Y related 1)
- AKAP13 (A-kinase anchoring protein 13)
- FLNB (filamin B)
- PDGFC (platelet derived growth factor C)
- NAP1L1 (nucleosome assembly protein 1 like 1)
- IRF2BP2 (interferon regulatory factor 2 binding protein 2)
- RPS20 (ribosomal protein S20)
- ASPH (aspartate beta-hydroxylase)
- HUWE1 (HECT, UBA and WWE domain containing E3 ubiquitin protein ligase 1)
- CDH11 (cadherin 11)
- DOCK5 (dedicator of cytokinesis 5)
- CBFA2T2 (CBFA2/RUNX1 partner transcriptional co-repressor 2)
- ASH1L (ASH1 like histone lysine methyltransferase)
- ARB2A (ARB2 cotranscriptional regulator A)
- GIGYF2 (GRB10 interacting GYF protein 2)
- MORF4L2 (mortality factor 4 like 2)
- YTHDF2 (YTH N6-methyladenosine RNA binding protein F2)
- FNDC3B (fibronectin type III domain containing 3B)
- ELL2 (elongation factor for RNA polymerase II 2)
- PDE4D (phosphodiesterase 4D)
- DYRK1A (dual specificity tyrosine phosphorylation regulated kinase 1A)
- TRAF3 (TNF receptor associated factor 3)
- P4HA1 (prolyl 4-hydroxylase subunit alpha 1)
- LAMB3 (laminin subunit beta 3)
- MBNL1 (muscleblind like splicing regulator 1)
- TBC1D5 (TBC1 domain family member 5)
- KDM2A (lysine demethylase 2A)
